Organism: Rattus norvegicus
Source: Enrichr library DrugMatrix
Set type: genes differentially expressed in rat or human cells and tissues after a compound
Resource: https://ntp.niehs.nih.gov/drugmatrix/

Up-regulated or higher (297):
Acads Acox2 Acy1 Adgre5 Adh1c Adi1 Adora1 Adra2b Adtrp Auh Agt Ak3 Akr1a1 Akr1c14 Akr1d1 Akr7a3 Anapc5 Apoa1 Apoc1 Armc10 Arrdc2 Asgr2 Atp5f1a Atp5f1c Atp5f1d
Atp5mc1 Atp5mc2 Atp5mf Atp5pb Atp5po Atp6ap2 Avpr1a Bcap31 Bex3 Bri3 Bsg Btf3 Bzw1 C10h5orf15 C18h18orf32 C1qbp Calm2 Capn15 Cars1 Cbs Ccng1 Cdc42 Cdkn3 Cdo1 Cept1
Cfi Cfl1 Chac1 Cited4 Cltc Cmpk1 Cnn3 Copb2 Cops4 Cops9 Cox7b Cr1l Crym Cstb Cth Cycs Cyp2c6 Cyp2e1 Dctpp1 Ddx1 Ddx24 Dynll1 Eef1b2 Eef1e1 Eef2
Eif2s1 Eif2s2 Eif3g Eif3h Eif4a1 Eif4ebp1 Emc3 Enpp2 Ephx1 Etf1 Exosc5 Fahd2a Fem1b Fkbp11 Fkbp1a Gars1 Gbe1 Gdi2 Ghdc Gk Glyatl2 Grk5 Gspt1 Hadh Hao2
Haus4 Havcr1 Hmgn1 Hmgn3 Hprt1 Hsd17b2 Hspa8 Hspe1 Inmt Insig2 Isyna1 Itih3 Itih4 Katnbl1 Kcna2 Khk Pnp Klkb1 Lage3 Lamtor2 Lars1 Ldlr Lmcd1 LOC685548 Lsr
Mal2 Map2k5 Marchf6 Mgmt Mgst1 Micos10 Mif Mphosph8 Mrfap1 Mrpl11 Mrpl17 Mrpl18 Mrpl41 Mrpl42 Mrpl53 Mrpl9 Mrps30 Mrps35 Mrps5 Mst1 Ncln Ndufa3 Ndufa5 Ndufb10 Ndufb8
Nedd4 Nek6 Net1 Nfe2l2 Nifk Nipsnap1 Nipsnap3a Nit2 Nlgn2 Nme2 Npm1 Nqo1 Nsa2 Nsun2 Nudt4 Olig1 Orm1 Osbpl9 Otc P4hb Pacc1 Park7 Pcbp1 Perp Pfdn1
Pfkfb1 Pgam1 Pgap6 Pias2 Pigr Plpp2 Pnpla2 Pold4 Prdx1 Prdx4 Prps1 Psat1 Psma6 Psmb3 Psmb7 Ptgr1 Pxmp2 Rab11a Rab5if Rack1 Rai14 Ran Ranbp1 Rbbp7 Rbis
Rbm25l1 Rbm39 Rbm8a Reep6 RGD1561181 RGD1563521 Rheb Rnf10 Rnf5 Rpl10 Rpl10a Rpl21 Rpl23 Rpl32 Rpl39 Rpl6 Rps10 Rps11 Rps15 Rps17 Rps19 Rps20 Rps3a Rps5 Rps6
Rps7-ps20 Rps8 Rpsa Rrp7a Rsl1d1 Sars1 Sds Sec11a Selenow Serbp1 Serf2 Serpina3n Shank3 Shmt2 Slc25a3 Slc34a2 Slc37a4 Slc3a2 Slc40a1 Slc5a1 Smad5 Snrpb Snrpel1 Snw1 Sparc
Spc24 Spcs3 Spon2 Ssna1 St3gal6 Stmn1 Sub1 SULT1C1 Sult1c2a Sult1e1 Tacr1 Tardbp Tbca Tcp1 Timm13 Timm23 Timm8a1 Tln2 Tmed2 Tmem126a Tmem147 Tmt1a Tnfrsf9 Tomm22 Tpsb2
Trappc13 Trir Trnt1 Ttc1 Tuba1b Txn1 Uba2 Ube2b Ubqln1 Ugdh Ugp2 Use1 Vdac2 Vdac3 Vegfa Vps29 Vps33b Vps51 Vrk3 Wdr12 Yars1 Ywhah

Down-regulated or lower (303):
A2m, Abcb11, Abcc6, Abi1, Acaa1b, Acaa2, Acadm, Acat1, Acly, Acox1, Acp2, Acsl1, Acsl3, Acss2, Adipor2, Adora3, Ahcy, Aif1, Alb, Aldh3a2, Amacr, Amfr, Ang, Ankrd13c, Apcs,
Apoa2, Apoa5, Apoe, As3mt, Asgr1, Aspg, Tat, Atp1b1, Azgp1, Baat, Bach1, Banf1, Bckdhb, Bkgd, C13h1orf115, C1qa, C1qb, C1qc, C1s, C2, C3, C4bpa, C4bpb, C5l1, C9,
Ca3, Canx, Carhsp1, Ccl6, Cd14, Cd302, Cd74, Cdc50a, Cdh1, Cdh17, Cela1, CES5, Cib2, Cideb, Cisd1, Cisd3, Clp1, Clpx, Cmbl, Col18a1, Comt, Cp, Cpb2, Cpn1, Crat,
Crem, Csad, Csrp1, Ctsf, Ctss, Cyb5a, Cyp1a2, Cyp2a2, Cyp2c11, Cyp2c22, Cyp3a18, Cyp3a23-3a1, Cyp51, Cyp7a1, Ddc, Decr1, Depp1, Dgat2, Dhrs3, Dhtkd1, Uox, Ebp, Echdc1, Eci3, Egfr,
Ehhadh, Erlin1, Etfb, Ethe1, F10, Fabp1, Fabp7, Fads1, Fads2, Fasn, Fbp1, Fcna, Fdft1, Fetub, Fgb, Fmo5, Ftcd, Fth1, G0s2, G6pc1, Gamt, Gc, Gck, Gldc, Glod5,
Gls2, Glul, Gnmt, Grhpr, Gsta2, Gstm1, Gstt3, Gucy1b2, Hacl1, Hadhb, Hmgcr, Hp, Hpn, Hrg, Hsd17b6, HSD3B, Hspa5, Idi1, Insyn1, Ip6k1, Isca2, Itpa, Ivns1abp, Lactb2, Lamtor1,
Lcat, Ldha, Ldhal1, Lhpp, Lipc, LOC100125365, LOC100910973, LOC120101643, LOC302085, Lrp1, Lypla1, Mag, Mat1a, Me1, Mfsd2a, Mgat4b, Mlycd, Mrpl15, Msmo1, Mtarc1, Mvd, Napa, Ndufs7, Ninj1, Nit1,
Nme3, Notch2, Npc2, Nptxr, Nr1h3, Nr1h4, Nrbp2, Nrep, Nsdhl, Nt5e, Oaf, Oas1k, Optn, Osgin1, Pabir1, Pah, Pbld1, Pck1, Pdia3, Pdia4, Pecr, Pgrmc2, Pip5k1c, Pklr, Plbd2,
Plg, Plpp3, Pmvk, Pnrc1, Popdc2, Ppp1r3c, Ppp4r3a, Prodh1, Prodh2, Prph, Psmb4, Psmd2, Psme1, Psmg1, Pts, Pttg1ip, Rab17, Rarres2, Rbp1, Rcbtb2, Rcl1, Rdh11, Rdh16, Retsat, RGD1565157,
RGD1565889, Rida, Rnase4, Rnls, Rpl12, RT1-Da, RT1-DMb, Samm50, Sar1b, Sc5d, Scarb1, Sdf2l1, Sdhb, Selenop, Serp1, Serpina10, Serpina3c, Serpina3m, Serping1, Sert1, Sigmar1, Slc10a1, Slc19a2, Slc22a1, Slc22a18,
Slc22a7, Slc25a20, Slc25a25, Slc27a2, Slc38a3, Slc6a13, Slc7a9, Slco1a1, Slpi, Smim14, Smpd1, Sod1, Spp2, Srd5a1, Stac3, Stard10, Stat2, Stbd1, Suclg1, Sult1a1, Sumo3, Swi5, Tars1, Tent2, Tm4sf4,
Tmbim6, Tmed7, Tmem135, Tmem150a, Tmem176a, Tmem205, Tmem254, Tmem256, Tmem97, Tmub1, Tprg1l, Tpt1, Tsc22d1, Tst, Txnip, Tyrobp, Ube2l6, UGT1A6, Ugt2b15, Upb1, Uqcrc2, Usp18, Vkorc1, Vtn, Wbp1l,
Wfdc2, Yipf1, Zfp354a

Gene list: Diethylstilbestrol-2.8 mg/kg in Corn Oil-Rat-Liver-1d
